Organism: Homo sapiens
Source: Harmonizome dataset LINCS L1000 CMAP CRISPR Knockout Consensus Signatures
Set type: gene perturbation
Association: gene-gene associations by differential expression of gene A following perturbation of gene B
Measurement: gene expression by L1000 assay

Increased expression (250):
AGR2, SIRT3, SMC1A, MAGED1, EFNB2, MYO5C, DAPK1, SORL1, SPRED2, PPARG, FASN, HMGB3, ST3GAL5, PAK1, HMGCS1, SRPX, KANK2, CCNF, MXRA7, UBE2S, DPYSL2, SFTPB, LAMB1, LPCAT1, LGR4,
ZMIZ1, WDR6, CDC20, MLPH, PGGHG, LAMC1, SNRNP70, NOTCH2NLA, PLCB3, SCD, RBM47, SPRY2, PTCH1, ABCC3, CD81, SIDT2, MYLK, NACC2, TRIM28, ZBTB18, CD320, LIG1, TNS3, TRRAP, TJP2,
TBC1D16, TSPAN4, PLK1, ZCCHC14, RERE, TBCD, SFRP1, HNRNPA2B1, TGM2, JADE2, TYMS, GSTA4, ZBTB20, LTBP2, AFF1, AUTS2, MTCL1, TTC39A, SLIT2, IGFBP4, PNISR, NCOR2, CDC25B, TNC, SPATA20,
PTOV1, SPINT2, NPY, KRT18, SFTPA2, PTP4A3, GALNT10, PRKCZ, MBOAT7, LAMA5, MRTFB, BRD3, EML3, PILRB, PRKDC, MATN2, RGS5, MTA1, SCRIB, MDC1, FOXM1, TNS1, NME4, AGAP1, SYNE1,
LMNB2, PTPRD, GNA11, SYNM, AGRN, EDNRA, CIT, CPSF1, TACC3, STEAP1, FAAH, CCND2, SACS, LSS, PIK3R1, SLC26A2, RXRA, MSANTD2, SLC16A5, TAX1BP3, GPD1L, GLDC, NNMT, ACACA, PNKP,
C2CD5, MAZ, KMT5B, NFIB, TRIP13, PLAAT3, TACC2, DLG5, LGR5, TBL1X, NSD2, LUC7L3, PNMA2, DHCR7, JAG2, DHCR24, TOP2A, ABCC4, NPIPA1, ARGLU1, ANKRD10, SEMA6A, IMPA2, PLXNB1, WWC3,
RSF1, LONP2, ATMIN, CALCA, ARHGEF10, UCKL1, ATP6V1D, MYH11, DLGAP5, TARDBP, YLPM1, THAP12, CHKA, ACADVL, IQSEC1, SMAD7, NOTCH1, RBPMS, TLE1, ZNF589, MET, BAHCC1, HMG20B, MCM3, ZC3H4,
ITPK1, ABHD2, RAB40B, RBM6, CTBP2, EIF3B, RPRD2, GAB2, CBX5, NPC2, AKAP7, RSAD1, PKD1P1, XPO7, GSTP1, SEC16A, PRRC2A, GTSE1, TRIO, PAXIP1, GRSF1, PRKCB, MLEC, NAV2, ALG8,
PTN, USP32P2, GTF3C1, FAM107A, UBR4, LIPG, OLFML2B, RAPSN, ACSL1, PCNA, MPRIP, PUF60, YTHDF1, NCAPD3, PIAS3, CDC42BPB, DTX4, CACNA1D, MICAL1, PLEC, RBM14, SGSM2, SNX1, SEPHS1, PGC,
FARP1, INSIG1, GRB14, ELN, SKP2, HNRNPR, NDUFV1, KIAA0232, SPRY1, SH3BP4, HELLS, GLB1L2, HERC1, SVIL, TBX3, VPREB1, NBL1, TPSAB1, SLC37A4, CCDC92, GOLIM4, NKX2-2, ACAD8, PRC1, STK26

Decreased expression (250):
S100A8, CHAC1, CSTA, S100A9, RGCC, ATF3, CD40, SERPINB5, GAPDH, ADM, KRT23, ANXA1, TMEM45A, GABRP, S100A7, WDR7, HBD, IFI27, KRT13, CLEC2B, TNFSF10, CA2, ISG15, CXADR, SSBP2,
S100A2, CPE, AQP3, CLCA4, GCH1, MPO, TUBB2A, CXCL8, CD55, KRT6A, BTG3, DEFB1, TACSTD2, ROBO1, SERPINB2, DNAJB9, IKBKE, CXCL10, ISG20, IFI44, GREM1, PLA2G4A, CRABP2, IFI6, CDKN1A,
LINC00623, LY96, KRT15, IL1RN, CITED2, TXNL1, ARNT2, IL32, ASNS, DCN, RTN2, KRT17, PSAP, GOLT1B, CSRP3, DSG3, CD59, EVI2A, KRT6B, IFIT1, MX1, HBB, BEX4, NIBAN1, RPS4Y1,
TCEAL9, MMP12, PEA15, LY6D, SLC38A2, LMO2, GUCY2C, S100A12, KDM5D, HERPUD1, LYPD3, G0S2, PI3, PDE4B, IFIT3, CLDN7, NDUFB5, IRAK3, RND3, SNAI2, SCGB1D2, MT1G, KRT5, H1-2, CD52,
RRS1, ELL2, MMP10, INHBE, GATM, NCF2, DEFA4, DNAJA3, SPRR1B, PLAUR, IRF6, SLPI, CD48, RTN1, SLC6A14, CLC, MCL1, HSPA4, HSPA13, PTPRO, TUBA4A, ELANE, SERPINA3, PRKACB, GTF2B,
CEMIP, FABP4, SLC4A1, LTB, CHMP5, ACKR3, IFI44L, KYNU, RNASE2, FZD10, SLC35G2, HDAC9, BEX3, RIPK2, MT1X, CD27, GNLY, CCT8, FCN1, SCGB2A1, YIPF5, ZIC1, FKBP4, SGK1, SH3GLB1,
DDIT3, RASGRP1, ALDOB, INA, CEBPB, CCL20, EIF5A, LYZ, IFIH1, STK38L, APOL2, AHSP, LOX, RSL1D1, NR4A2, CLTB, FDX1, STOM, HLA-B, CYB5R4, IFIT5, ETHE1, DAZAP2, GRB7, ACYP2,
PRG2, BACH1, DAXX, REEP5, VNN1, MT1F, FXYD3, KRT16, PPBP, SERPINB8, BLVRB, CREM, PSTPIP2, LY75, IL15RA, MMP11, CA12, ATG12, MYL12A, NDRG2, CALML3, CTSS, ASS1, KLRB1, ZNF277,
HACD3, SPINK5, MAL, MCOLN1, LTF, KRT19, TAGLN3, CASP8, ORM1, MAP3K7CL, SLC16A1, MAN2A1, TMEM59, KDSR, CRK, NPTX2, TMED9, EIF1AY, CNN3, SARS1, S100A14, HBEGF, PERP, LAMP3, SRGN,
CYB5R1, SMAD4, MAP1LC3B, TFRC, CFH, CXCL11, IL15, SERPINB3, ARHGEF3, JUNB, TESK1, GYPC, ADPRM, SORBS2, PKP1, ELOVL4, SDC2, TBC1D15, SERP1, SV2A, PSAT1, NDN, MXI1, LGALS13, DDX60

Gene set: RAB11FIP1
RAB11 family interacting protein 1 (class I). This gene encodes one of the Rab11-family interacting proteins (Rab11-FIPs), which play a role in the Rab-11 mediated recycling of vesicles. The encoded protein may be involved in endocytic sorting, trafficking of proteins including integrin subunits and epidermal growth factor receptor (EGFR), and transport between the recycling endosome and the trans-Golgi network. Alternative splicing results in multiple transcript variants. A pseudogene is described on the X chromosome. [provided by RefSeq, Dec 2013] (NCBI Entrez Gene Database, 80223)
Link: https://ncbi.nlm.nih.gov/gene/80223
